MYC ACTIVATION MOUSE GSE4356 CREEDSID GENE 753 DOWN
Mus musculus (genes given as human orthologs), ChEA3 benchmark signatures

Content: genes that go down after a single transcription factor is knocked out, knocked down or overexpressed (GEO study)

Genes (178):
MTIF2, ENO3, PPOX, PABPN1, HSPA1B, CYP4B1, TMEM229B, BTRC, UBP1, MBD6, GABBR1, TSPAN32, TRIM11, SKIC2, GIMAP4, SLC20A1, KANK3, HERC4, DDX19B, BCKDHB, GAD1, TSPYL4, PAPSS2, DENND4C, MAPK8IP3,
PER2, ZCCHC10, STAB1, PHF12, ANGPTL2, CSF2RA, P2RX4, RASA4, RNPEPL1, ZFR2, SEC61A2, SEPSECS, IRF8, ABCC5, TBC1D24, STK10, INMT, OSMR, LTBP4, NXF1, INSRR, ARAF, RCN2, SLC22A17, SPARCL1,
KLF7, TIAL1, NOTCH3, IRF3, PDGFA, NIT1, SLC4A3, PARD3, APOBEC1, ZMYND11, SMARCA2, PCSK4, ERO1B, NCDN, CHUK, UBA5, SYTL4, ACTA1, TMEM119, RMND1, COX6A2, LAMC2, ISL1, ENG, PLPPR2,
THBS3, MAN2C1, ID3, GPD2, SIPA1, KAZALD1, TMEM150A, COL11A2, JCHAIN, FPGS, CD200, LIAS, SLC12A7, IP6K1, IDUA, LUC7L, COL15A1, PISD, INHBA, PSMD6, CYFIP2, MEIS3, RBM10, TIE1, TAF1A,
COCH, GP1BB, SON, STK11IP, SLC22A23, NRP1, PREPL, ZFP1, NTF3, POSTN, PPP1R1A, TBCE, DMPK, SNRK, COQ10A, FAM50A, ST8SIA4, PLTP, FBXW7, TUBGCP3, PBX2, NISCH, RUFY3, THBS1, FICD,
RASIP1, VIL1, PHLDB2, ADPRM, PLSCR2, PSEN2, SNHG11, GTPBP2, RSRP1, SCG5, CLK2, ARHGAP39, CACNB3, MX1, MTHFR, WNT4, EPCAM, IGKC, IL16, PPRC1, AHR, ENO2, ABCD4, CRIP2, TK2,
INHA, G6PC2, PURA, AMBP, DBP, PTPRN, SLC2A2, ZBTB16, SLC50A1, MROH1, CLCA1, COL4A1, IGKJ1, NPEPL1, ACIN1, HDHD5, FHDC1, IGLC2, MDM2, RPGR, STX4, SYT3, PAXBP1, VEGFA, FRMD5,
GIMAP1, MEG3, TTC14
